Organism: Homo sapiens
Source: Enrichr library LINCS L1000 Chem Pert
Set type: genes differentially expressed after treatment with a drug or compound
Resource: https://clue.io/

Up-regulated or higher (82):
TCF7L2 SELENBP1 PLAC8 PLEKHB1 C3 CHI3L1 AGT SCARB1 EGFL6 RSAD2 SOX4 DEFB1 GRAMD2B IFIT3 CTSG TARP IFITM3 IGLV2-23 IFI6 WNK1 SERPINH1 LGALS3 TXNIP IFI44 ASS1
IFI27 IL32 HCP5 CFB CREB1 REG1A LGALS3BP AOC1 MT1F NDRG2 ALDH1A1 DAPK1 MT1E IMPA2 DDX60 ALDH1A2 IFITM1 MINDY1 PTEN AAMDC REG3A CPNE3 FOLR1 TRAPPC6A RETREG1
PDZK1IP1 CRYAB GSTA4 SPINK1 BLNK IFITM2 ATP6V0E2 RPL31 PXDN CPM SERPINA1 IFIT1 PCLAF IFI44L TNFSF10 CAPG STAT1 NREP C2CD5 MFAP5 KRT7 ADAMTS5 COBL CDKN2C OLFM4
ORM1 FABP7 ENPP2 NUPR1 CCND2 C1orf54 HNMT

Down-regulated or lower (59):
- WNT5A (Wnt family member 5A)
- TREM1 (triggering receptor expressed on myeloid cells 1)
- ITGB5 (integrin subunit beta 5)
- C7 (complement C7)
- KCNMA1 (potassium calcium-activated channel subfamily M alpha 1)
- EREG (epiregulin)
- TCF4 (transcription factor 4)
- FHOD3 (formin homology 2 domain containing 3)
- HLA-DQA1 (major histocompatibility complex, class II, DQ alpha 1)
- SLC2A1 (solute carrier family 2 member 1)
- CADM1 (cell adhesion molecule 1)
- FABP4 (fatty acid binding protein 4)
- DKK1 (dickkopf Wnt signaling pathway inhibitor 1)
- VEGFA (vascular endothelial growth factor A)
- BCAT1 (branched chain amino acid transaminase 1)
- TFPI2 (tissue factor pathway inhibitor 2)
- DOCK4 (dedicator of cytokinesis 4)
- FSCN1 (fascin actin-bundling protein 1)
- PTGER2 (prostaglandin E receptor 2)
- IGFBP5 (insulin like growth factor binding protein 5)
- SEMA3A (semaphorin 3A)
- ABCC3 (ATP binding cassette subfamily C member 3)
- STEAP3 (STEAP3 metalloreductase)
- CASD1 (CAS1 domain sialic acid O acetyltransferase 1)
- STC1 (stanniocalcin 1)
- UBE2E3 (ubiquitin conjugating enzyme E2 E3)
- RGS2 (regulator of G protein signaling 2)
- KCNN4 (potassium calcium-activated channel subfamily N member 4)
- MAN1A1 (mannosidase alpha class 1A member 1)
- PPBP (pro-platelet basic protein)
- DCBLD2 (discoidin, CUB and LCCL domain containing 2)
- HLA-DPA1 (major histocompatibility complex, class II, DP alpha 1)
- AMIGO2 (adhesion molecule with Ig like domain 2)
- HS3ST3A1 (heparan sulfate-glucosamine 3-sulfotransferase 3A1)
- DMTF1 (cyclin D binding myb like transcription factor 1)
- SPRY2 (sprouty RTK signaling antagonist 2)
- ZNF395 (zinc finger protein 395)
- ZBTB16 (zinc finger and BTB domain containing 16)
- MEIS2 (Meis homeobox 2)
- FOSL1 (FOS like 1, AP-1 transcription factor subunit)
- SMAD3 (SMAD family member 3)
- LEF1 (lymphoid enhancer binding factor 1)
- SNX7 (sorting nexin 7)
- SYT1 (synaptotagmin 1)
- LBH (LBH regulator of Wnt signaling pathway)
- HSPA8 (heat shock protein family A (Hsp70) member 8)
- SHB (SH2 domain containing adaptor protein B)
- SPOCK1 (SPARC (osteonectin), cwcv and kazal like domains proteoglycan 1)
- PHLDA1 (pleckstrin homology like domain family A member 1)
- COCH (cochlin)
- IGF2BP3 (insulin like growth factor 2 mRNA binding protein 3)
- MYH11 (myosin heavy chain 11)
- DPYSL3 (dihydropyrimidinase like 3)
- ADM (adrenomedullin)
- SLC14A1 (solute carrier family 14 member 1 (Kidd blood group))
- TFAP2B (transcription factor AP-2 beta)
- BHLHE41 (basic helix-loop-helix family member e41)
- DKK3 (dickkopf Wnt signaling pathway inhibitor 3)
- DLC1 (DLC1 Rho GTPase activating protein)

Gene set: LJP007 HT29 24H-FR-180204-10
